Organism: Homo sapiens
Source: Harmonizome dataset Tahoe Therapeutics Tahoe 100M Perturbation Atlas
Set type: drug perturbation
Association: gene-drug perturbation associations by differential expression of gene following drug perturbation
Measurement: gene expression by RNA-seq

Increased expression (100):
PM20D1, MCL1, RPL3, KYNU, PDLIM5, LDHA, MYOF, COL5A2, DST, EEF2, RPS4X, GDA, ASPH, PCBP2, HNRNPA1, SAMD4A, APLP2, DOCK5, COL8A1, ATP2B1, ZSWIM6, VCL, FLNA, SMOC1, CD109,
MSN, SLC39A8, P3H2, COL4A6, HSPA8, NCOR2, HNRNPA2B1, PSD3, PITPNC1, DYNC1H1, IGFBP3, SPTBN1, CTIF, MYH9, FLNB, INTS6, GRAMD1B, TPM3, ATXN1, DNAJC5, SLC38A2, HSP90AB1, RPS4Y1, FMNL2, RPL13A,
CANX, HSP90AA1, RAB3B, EXT1, SET, SMAD2, BASP1, AKAP13, COL4A5, RPL18A, SPTAN1, SRRM2, ADARB2, PPP1R15A, EPB41L3, RAD51B, SLC7A2, EEF1G, PKM, ERRFI1, PTEN, TGFBR1, TMX4, SH3KBP1, PRKAA2,
TBC1D8, OLFML2A, PRKN, DPYSL2, SMC1A, ITPRID2, PRSS23, HERC4, SLC7A11, MACF1, CLU, GLCCI1, INHBA, CREB3L2, HNRNPH3, BRD2, HNRNPU, CRIM1, ARIH1, HUWE1, BMP6, PDE10A, MGST1, SCARA5, PDE7B

Decreased expression (100):
FN1 HSPA5 PDE4D EFNA5 NAMPT HSP90B1 GAPDH VIM TPT1 TFPI2 CD55 NALF1 SCD ADAMTS6 TMSB10 TM4SF1 RPS24 PTMA RASSF8 CYP1B1 MDM2 SMYD3 PLCB1 SEMA3A ELL2
RTN4 RPLP1 SOX4 ADGRD1 KDM3A S100A6 RBMS3 WARS1 BMERB1 SLC16A6 STC1 HIF1A HLA-B VDAC1 SPAG9 RPL36A PDE3A SLC25A37 KMT2E KPNB1 RPL26 ZMYND8 CDH13 RPL38 BHLHE40
BTG1 NAP1L1 NIBAN1 FTL CXCL8 GFPT1 NCKAP5 BRWD3 SLC25A36 ADGRB3 GNGT1 IER3 RPL34 SCN3A ARHGAP5 FOXC1 SEMA3D ARPC2 LMAN1 WSB1 RACK1 GARS1 OSMR NPEPPS SBF2
CCDC68 DHRSX RABGEF1 IGF2BP3 ITGBL1 CTNND2 PDIA3 RHOB FNDC3A ZBTB38 SLC38A1 NCOR1 AP3B1 MAP1B PNRC1 DIAPH2 PRRC2C TENT5A NBEAL1 S100A10 RPS29 TNPO1 ARFGEF2 RPL6 IARS1

Set: Artesunate_NCI-H460
Artesunate perturbation in NCI-H460 cell line (Tahoe Therapeutics)
